Organism: Homo sapiens
Source: Enrichr library LINCS L1000 Chem Pert Consensus Sigs
Set type: genes differentially expressed after treatment with a drug or compound
Resource: https://maayanlab.cloud/sigcom-lincs/#/Download

Up-regulated or higher (243):
ACP5 ADGRE5 ADGRG2 ADIRF AGL AIM2 AKR1B1 AKR1C1 AKR1C2 AKR1C3 ALOX15B ALOX5 ANGEL2 ANXA4 AOPEP ARMCX2 ARNT2 ASNS ATP2A3 ATRAID AUP1 AVPI1 AXL BCL2A1 C1S
C2CD2 CAAP1 CASP10 CAV1 CAV2 CCL5 CCN2 CD19 CD40 CD55 CD8A CDC20 CEBPB CEMIP CHAC1 CIAO3 CLIC2 CNPY3 COCH COL1A2 COL6A2 COL6A3 COMT CR2 CRISP3
CSF3R CSGALNACT1 CSRP1 CTSK CXCL10 CXCL11 CXCL9 CYP1B1 DCLRE1C DDIT4 DEGS1 DERA DES DKK1 DMBT1 DNAAF5 DNAJA3 DPM3 DUOX2 ECM1 EIF2AK1 EMX2 EPHA2 EPS8 FA2H
FABP6 FANCL FCER2 FCGR3B FGF13 FGL2 FGR FIS1 FNDC3A FRZB G0S2 G3BP1 GALNT6 GBE1 GDF15 GLB1L2 GLS GPNMB GPRC5A GSTP1 GSTT1 HDAC4 HDDC2 HMG20B HNRNPH3
HOMER2 HOXC10 IDO1 IFRD2 IGFBP5 IGFBP6 IL11 IL13RA2 IPO13 ITGA4 ITPR3 KAZN KCNN4 KLF11 KLRF1 KRT81 KYNU LIMCH1 LMOD1 LSM5 LST1 LTB MAPKAPK3 MCM5 MCM7
MEA1 MIOS MLPH MME MMP12 MMP3 MMP7 MOCOS MOK MOXD1 MRPL40 MRPS16 MRPS2 MS4A1 MSRB2 MUC1 MYH11 MYLK MZB1 MZT2A NAGK NEFH NME1 NPRL2 NR3C1
NRN1 NVL ODC1 ORC5 OSBPL10 P2RY13 P4HA1 PAX5 PCP4 PDLIM4 PDZD8 PEMT PER3 PERP PGAM1 PIEZO1 PIP5K1B PLA2G4A PLN PLPP3 PLXNB2 PMS1 PNKP POLR2I PON3
POU2AF1 PPFIBP2 PPP1R3C PRDX4 PTGES PTPRK PXN QPCT RAB11FIP2 RAB21 RFC2 RND3 RNF128 RNF43 ROBO1 RPS6KA2 RXRA SCUBE2 SDC1 SEMA3C SEMA5A SLC16A4 SLC1A1 SLC38A1 SLC38A10
SLC6A14 SNX11 SORBS2 SPOCK1 SPRED2 ST18 STAG3 STAT1 STC1 STK26 SUPV3L1 SVIL SYNM TBC1D9 TFDP2 TFEB TFPI TGFA TGFB1 TGFBI THAP7 TIMP1 TIMP3 TMED3 TMEM106B
TMEM106C TMEM14B TMX4 TNFRSF11B TPD52L1 TRIB2 TSPAN8 TUT7 TXNIP UBR2 VEGFA VPS37B WDR13 WIF1 WIPF1 YME1L1 ZEB1 ZNF589

Down-regulated or lower (246):
UBXN7 GABARAPL2 RSRP1 WASF1 VAMP8 FOXG1 ZNF211 CLDN10 TACSTD2 HOMER1 ZNF426 KIF14 MAP4K4 KLK10 TYRP1 PI3 ZNF512B VCAN HECA ABHD4 RAB11FIP1 LAP3 SEC14L1 EPPK1 CLU
TPP1 HEY1 LMO2 RBM34 KPNA2 ATG3 ADRA2A HOPX IL6R MS4A3 SORL1 GFAP PTGER4 SEPHS2 ZNF419 PNMA1 BCAT1 ANOS1 VSIG4 SQOR GAS1 ARPP19 METRN FILIP1L ANPEP
AREG PTX3 FAR2 IRF7 CPT1A NCALD FOSL2 ASPN MUC16 BTG2 DLK1 HAL S100A10 MAPKAPK2 F2RL1 SIRT3 FGF9 BEX1 NCAN PDZD2 C7 AK4 LEFTY1 RGCC ZNF586
ASRGL1 GRIA2 PLXNA2 TTR CRK LPL RUNX1 TUBB2A FAM107A ZFP36L2 ZNF277 LAPTM4B TMT1A CNR1 SMYD3 SLC25A24 HCLS1 SIAH2 KLK7 AKAP7 LAMP5 IGFBP4 STAR PLA2G2A BAALC
AHCYL1 RPS26 ACAT2 FBXO11 F2R GADD45B DCK FCGBP GMFG ZBTB18 C3 PODXL FLT3 KIAA0040 ZNF264 THAP11 PDGFRL GLDC ZNF83 SLC1A3 PEG10 MSX1 UGT2B28 CXCL2 ATP6V1C1
LAMB1 MECOM TMOD1 PELI2 FGFBP1 IGF2BP3 SPINK1 MGLL GBP2 PIM1 TCN1 CDH1 CARMIL1 PDZK1 MT1F GJA1 MEX3C THBS1 PTPN2 GPM6B ID2 ADAM28 EAPP PTGIS FJX1
PEG3 CLEC11A HSPA5 ITM2A ADO SLC2A3 SFRP4 LRIG1 MAFF GCNT1 SOX17 MT1E CRIP1 ELOVL2 CDH5 HLX TENM4 GLUL FAM131A MMP19 SLC30A1 TOX CDKN1B MT3 ACLY
GATM DTX4 GNAS SNAP25 RASSF2 UBR5 DAPK1 SPON1 PXDN EPCAM ENC1 GPX7 KRT8 QKI IL6ST PPP1R16B CRY1 ASCL1 EYA2 SPP1 NANOG THBD RAB40B PNMA8A GRB14
KLF6 S1PR1 MAPT EEF1A2 EMP1 SLC27A2 VPS35 MRTFB F3 RESF1 DOK5 CA2 FGFR3 F13A1 GPR183 SPATS2L C2CD5 CA12 GAB2 GRAMD2B DCPH1 POSTN GTF2B NEU1 TESMIN
MBP PFKFB3 CD93 MYOF L1TD1 ABAT ARHGDIB PRKAG2 ARL6IP1 TRH PUF60 KCTD12 SCD5 CPA3 ATP6V1H SEC23A AGT AHNAK NPIPB3 SERPINA1 UPK1B

Gene set: Masoprocol
